Silenced gene: ZNF469
Species: Homo sapiens
Database: CM4AI KOLF21J CRISPRi Gene Perturbation Atlas, Harmonizome

Up-regulated genes (234):
SMIM7, MAFA, DBH, NMB, MS4A3, CCN5, EPX, VPS52, C6orf118, GOLGA8H, CPB2, P2RY6, H2BK1, SMCO3, CAPN7, DRC7, SMPD1, ZNF737, IL12RB1, CSTB, SLC22A23, GPR55, P2RX2, UNC93A, IFITM10,
LGSN, ACOT2, SCIN, MPLKIP, TMEM97, LAPTM5, TRPV6, GCNT3, DNTT, PADI3, CXorf58, SRGAP2, FOXRED1, KCNA5, CXorf49C, OXGR1, SHISA3, TRIM60, TKTL1, C1QTNF4, DMRTA1, SLC9C2, SP100, CD3G, CYP21A2,
GPR26, KCNV1, PBOV1, SCN2B, TM4SF5, GSTA3, MBD1, AADACL3, DIO3, SLC12A3, APOA5, UPB1, SDCCAG8, TMEM238L, ARL10, TMPRSS3, C1orf141, PSAPL1, APLNR, IL11, UEVLD, OR2T8, TINAG, CTAG2, JMJD8,
TXNDC16, MAGED4B, HTR4, CD3E, NR2F2, CHST4, NRROS, FLG2, AHCTF1, TBC1D21, EMCN, TG, ADAM22, CLEC4G, OR9Q1, IGBP1, TLDC2, HTR3B, SLC25A22, ERICH3, GARIN6, PTH1R, PSKH2, BTG1, SPATA25,
TTLL8, MROH5, MLN, CHRM4, CFAP119, DMP1, ANKRD40CL, HHAT, KCNJ1, DMTN, TGM4, ENTPD3, CIPC, PRRX1, CGA, SLC17A8, H2BC1, GOLGA6B, PSMB1, MVD, CPA4, TNFRSF13B, VIT, GOLGA7B, PMP2,
GOLGA8O, WNT8B, ANKRD36C, IRX5, CCN3, CXCL9, ZNF408, GMNC, PCDHA13, PCDHAC2, LHFPL7, CACNB4, PNOC, CIMIP5, GALP, LRRC72, LITAFD, C8orf89, GBP4, GRAP2, CD3D, C1QL2, C4BPA, APOA2, PI4K2A,
GIPC3, VWA7, MUC22, POTEM, CD274, LIPE, ADTRP, DLX2, TWIST1, SPAG17, TRADD, ADGRA1, SCML4, SH3TC1, CCDC85B, ATP6V1G3, CLDN16, TMEM121, GSDMA, GSTM1, BLOC1S4, TSHZ1, TNFRSF14, HOXC13, ANKRD20A1,
CGN, PPP1R27, TRIM55, UCN, OR52H1, LGALS2, TPBGL, UGT2B7, KRT76, BOLA2, ADH7, H2BC3, NRGN, PRR23A, CYP2A6, AGAP2, TMEM276-ZFTRAF1, CIB4, RP9, MAPRE3, OR52B2, ATP5MC2, TBC1D3L, ZNF831, C13orf46,
MMP3, HTRA3, SSTR5, TMEM72, STRA8, MEP1A, SAMD14, TBX10, HLA-G, ICAM4, PATE2, MAL, TREH, FGD2, DDX52, ATP5MC1, VPS45, ORM1, LY6G5C, PCDHGA4, RNF227, STUM, ABCD2, CD244, NKX6-3,
CRB1, RAET1G, DDAH1, OR51M1, CLDN22, RPS6KA6, GPR151, NTRK2, KCNT1
